Organism: Homo sapiens
Source: CM4AI KOLF21J CRISPRi Gene Perturbation Atlas, Harmonizome

Up-regulated genes (240):
AADACL4, ABCB5, ABCC12, ACOD1, ADAM2, ADCK5, ALDH3A1, AMH, APBB1IP, APLN, APLNR, ARHGAP17, ARHGEF37, ASMTL, ATP5MGL, AZGP1, BCAS1, BDKRB1, BMP8A, BOLA2, BPIFB1, BRICD5, BRINP3, C11orf91, C19orf81,
C1orf146, C2CD4A, C3, C6orf58, CABCOCO1, CALML6, CARD16, CCDC177, CCDC54, CD5, CD79A, CDKN1B, CEACAM8, CERKL, CES4A, CFHR3, CHST5, CLEC10A, CLEC1A, CMC2, CORO7, COX4I2, CRYGB, CSPG4, CTAGE9,
CTNNAL1, CTXND1, CXorf58, CYFIP1, DCAF6, DCT, DEFB134, DGCR6, DLX4, DPH7, DUSP28, EFCAB6, EGR2, EHMT1, EMCN, ENTPD2, ENTPD3, ERAP2, F2, F7, FAM135B, FAM171B, FAM246C, FGF7, FIGLA,
FNDC8, FOXG1, FPR1, FSCN3, FTO, FYB1, G6PC1, GGN, GLYATL1B, GMFB, GNLY, GPR150, GPR162, GPR179, GRM6, H4C14, HAUS6, HCRTR2, HES4, HIC1, HLA-DQA1, HNF1A, HPD, HSPB6, IFT70B,
IGF2BP1, INCA1, IRAG2, ISL2, ITGB7, KBTBD12, KCNC2, KCNK4, KCNK9, KIF20B, KIF24, KLB, KLK5, KLRK1, KRTAP5-11, LAMP5, LCN8, LCNL1, LPAR5, LRFN5, LRRC63, MAB21L3, MAD1L1, MAEL, MAGEB2,
MANEAL, MAST2, MEOX1, MINDY4B, MMEL1, MMP12, MS4A4E, MSX2, MT1M, MTTP, MYH7B, MYOM2, MYOZ2, MZB1, NALF2, NEU4, NEUROD4, NLRP3, NLRP7, NPIPB8, NUGGC, OR10A2, OR12D2, OR13G1, OR14A2,
OR4D9, OR6B1, ORM2, OTOP1, OTP, OVOL3, P2RX1, PARP3, PATE4, PFN4, PGAM4, PHACTR3, PIR, PLEKHG7, PLK3, PPARA, PPP1R14A, PPP1R3C, PRAM1, PRDM7, PSD2, PSMD10, PSTPIP1, PTGS2, RAB40AL,
RAD51AP2, RDX, RFPL3, RMDN2, RNF8, ROM1, RPS25, RRP12, RSAD2, RTN4RL1, SAA4, SEMA6C, SERF2, SGPP2, SH2D6, SIM1, SIX2, SIX6, SLC22A11, SLC25A40, SLC35D3, SLC38A11, SLC4A1, SLC6A1, SLC6A13,
SLC6A2, SMIM41, SMIM47, SPAM1, SPATA9, SPMIP11, SRSF7, ST3GAL6, STAG3, SULT2A1, SYNGR4, TAS2R30, TBX1, TEKT1, TEX19, THSD1, TLR2, TM4SF19, TMEM121B, TMEM176A, TMEM238L, TMEM61, TNFSF13, TREM1, TSKS,
TTC9B, TUBG2, TULP4, TXLNB, UBA7, UBE2V2, UFC1, UMODL1, USH1G, VSIG10L2, VWA3A, VWDE, WDR93, ZC3H11C, ZNF25

Silenced gene: NKX6-2
